Gene set: Sulfadoxine-380 mg/kg in Corn Oil-Rat-Liver-3d
Species: Rattus norvegicus
Database: Enrichr library DrugMatrix
Set type: genes differentially expressed in rat or human cells and tissues after a compound
Resource: https://ntp.niehs.nih.gov/drugmatrix/

Up-regulated or higher (262):
Kynu, Msrb1, Fkbp11, Crym, Prph, Cldn3, Lgals8, Lrp11, Csrp1, Ppp1cc, Tmem205, Bkgd, Gclm, Amacr, Fahd1, Cmpk1, Cdo1, Slc38a3, Uso1, Psma1, Pah, Abhd14b, Hrg, Tsc22d1, Gsta2,
Sdf2l1, Tmub1, Gdi2, Akr1a1, Crem, Ppa1, Ssr2, Cyp2c22, Ninj1, Pbld1, Glyatl2, Mrps16, Apoa1, Timm21, Ldhal1, Asic3, Cxcl9, Mrpl16, Hadh, Tor1a, Olr59, Ccs, Sod2, Gclc, C13h1orf115,
Pfkfb1, Timm13, Pabir1, Mdh2, Kcna2, Fgb, Aifm1, Slc25a3, Slc7a9, Nrep, Cdh17, Cp, Yipf1, Mgst1, Tmem176a, Prpsap2, HSD3B, Fahd2a, Ak3, Psma2, Icam1, Slc10a1, Hsd17b12, Cfi, Fasn,
Ndufa10l1, Ugdh, Isca2, Hikeshi, Dstn, Cyb5a, Haao, Rida, Cyp2c11, Csad, Slpi, Enpp2, Tm4sf4, Nedd4, Shmt2, Ephx1, Trir, Itih3, Mrpl41, Cops9, Gstm1, C4bpa, Slc2a2, C17h6orf62-ps1, Ldhd,
Sec22b, Mrpl15, Cyp3a23-3a1, Sigmar1, Erp29, Slc25a33, Sult1e1, Prdx1, Adra2b, Pcca, Gars1, Psmc1, Hao2, Lypla1, Tmbim6, Slc27a2, Sephs1, Mtch2, Fmo1, Spp2, Dio1, Adora1, Cpt1a, Serf2, Cyp2a2,
Mbl1, Acadm, Slc37a4, Serpind1, Tfrc, Cyp3a18, Ugt2b15, Spcs3, Selenop, Rps20, Atp5mc1, LOC302085, Sult1a1, Agxt2, Tacr1, Ctsc, Gstt3, Ugp2, Abcb11, Acsl1, Mcee, Cd302, Ces1c, Vrk3, Otc,
Pmvk, Acp3, Slco1a1, Gnmt, Higd2a, Dmgdh, Got2, Scp2, Ywhah, Tat, Aadac, Pdia3, Orm1, Vps29, Plg, Vtn, Smim14, Dhtkd1, Ddc, Nr1h3, Mrps25, Gamt, Ppm1a, Serpina3m, Rdh10,
Acadvl, Taldo1, Farsb, Dpyd, Gc, Ttn, Tmt1a, Adi1, Stmp1, Ssr3, Bckdhb, Serpina3n, Ubqln1, G0s2, Nnt, Txnip, Pnp, Slc22a1, A2m, Copb2, Pgrmc1, Tst, Sec11c, Nfe2l2, Insig2,
Map2k5, Mpst, Srsf5, Bcas2, Echs1, Baat, Npm1, Maob, Proc, Khk, Nipsnap1, Akr1d1, Ddx1, Cib2, Kdm5b, Cycs, Rpl6, Hsd3b7, Mpc1, Perp, Mal2, Fabp7, Tram1, Alb, Fkbp1a,
Crot, Cpq, Bsg, Slc16a1, Hoga1, Prkd3, Adhfe1, Hprt1, Aox1, Aldh3a2, Serp1, Uox, Tuba1b, Cpb2, Pdia4, Lcat, Cd14, Hp, Akr1c3, SULT1C1, Gfm1, P4hb, Stac3, Rdh16, Acox2,
Lrp1, Mif, Cth, Adss2, Akr7a3, Gsr, Rpl39, Tmed2, Pold4, Cela1, Timm23, Cisd1

Down-regulated or lower (338):
Akr1c14, Klf6, Rpl10a, Gk, Etfb, LOC120101643, Sc5d, Gsta3, Psmg1, Ifrd1, Rbis, Acy1, Xpo7, Gnpnat1, Ppp3ca, Unc5a, Jpt2, Crb3, Inpp5b, Apoc1, Bola1, Arhgef7, Napa, Lhpp, Sar1b,
Rpl29, Urah, Unc93b1, Hexa, Mtarc1, Tubb4b, Fetub, Ip6k1, Fbp1, Pgcka1, Acaa2, Atp5pb, C9, CES5, Ube2l6, Fth1, Cpa1, Itih4, Retsat, Il33, Cnot8, Lrp6, Papss2, Plbd2, Lipc,
Enpp3, Ier2, Med1, Atp1b1, Apoa2, Cul3, Msmo1, Ndufb7, Zfand6, Kctd6, Cideb, C4bpb, Sparc, Ppp1r3c, Tmed7, Sert1, Nme3, Slc25a25, Klf9, Cfap20, Hsd17b2, Sgta, Sypl1, Esd, Hacd2,
Nlgn2, Ccl6, Nudt4, Pklr, Pgam1, Rbp1, Aspg, Cxcl1, Xylb, Ctsl, Cd74, Acly, Tpt1, Pttg1ip, Pxmp2, Ndufb10, Dnpep, Rnf130, Tmem11, Tcp1, G6pc1, Plk2, Psmd2, F10, Fgfr2,
Rpl32, Npc2, Avpr1a, Acaa1b, Notch2, Cd36, Hmgcs1, Srd5a1, Phb2, Tpcn1, Mvd, Pgap6, Adora3, Cdip1, Hnrnpm, Ahcy, Psmc2, Slc40a1, RGD1561181, Tmem135, Pacc1, Sat2, F5, Rbbp7, RGD1565157,
Rpl23, Dpp4, Calm2, Eif3h, Nop9, Gbe1, Rps17, Rps6, Atp5mc2, Msl2, Ftcd, Alcam, Cyp2c6, Acox1, Cyp2e1, Adtrp, Klkb1, Mrps7, Man1a1, Psma5, Hspa8, RGD1564906, Rpl12, Serpina10, C1qc,
Cops4, Eef1b2, Eef2, Selenow, Ehhadh, Hspa5, Uqcrh, Tmed9, Nme1, Ndufs7, Fads2, Rps15, Fads1, Use1, Secisbp2l, Pitpnb, Pdcd6ip, Igfbp2, Acadl, Lman1, Srrm2, Vdac2, Cdc50b, Egfr, Zfp36l1,
S100a16, Rtcb, Serpina11, Pyroxd2, Atg101, Pon2, Psme1, Fabp1, Mrps35, Onecut1, Mtarc2, Clta, Osbpl9, Prlr, Pts, Prodh2, Pccb, Atp2b1, Slc25a30, Mtdh, Abi1, Ankrd13c, Enpep, Gadd45a, Hmg20b,
Fcgrt, Canx, Atp5f1c, Itpa, Timm10, Mpnd, Btg2, Nsdhl, Gck, Camk1, Ang, Upb1, Adipor2, Bag3, Fmo5, Cdc50a, Psmb4, Gusb, Laptm4b, Ibsp, Zfp36, Glul, Slc25a20, Osgin1, C2,
C3, Sod1, Serpina3c, Mgmt, Ca3, Glod4, Comt, Vkorc1, Urod, Atp5po, Ephx2, Lypla2, Cyp7a1, Nfib, Ntmt1, Aif1, Tyrobp, Cd63, Mfsd2a, Nsmaf, Mrpl30, Snrnp25, Pon1, Id2, Copz1,
Sult2a1, Jun, Serping1, Atp5mc3, Pgap2, Ebp, Carhsp1, Plpp3, Atp5f1a, Hmgn1, Thnsl2, Sub1, Ddhd1, Nr0b2, Dgat2, Plaat3, Ltap1, Stt3b, Zbtb7a, Atf3, Cyp51, Hmga2, Ndufb8, Fos, Acsl4,
As3mt, Pgrmc2, Abhd2, Atp5mf, Wbp1l, Akap17a, Rrbp1, Ndufa3, Psmb10, Crat, Ube2g2, Arhgef3, Grhpr, Nupr1, Abcc2, Swi5, Slco2b1, Polg2, Dpys, Cxcl12, Icam2, Stard10, Txn1, Apoe, Ctsf,
Rnf103, Slc39a8, Adh1c, Gdf15, Hsd17b6, Rps8, Eci3, Hspe1, Wbp2, Rdh7, Mrps12, Lmbrd1, Smpd1, Rnaset2, Ccdc80, Popdc2, Acss2, Rps11, Srsf11, Sptbn1, Col4a1, Nme2, Acads, Mlycd, Vegfa,
Rps19, Rack1, Apcs, Kmo, Son, Apoa5, Atp6v1c1, Mtx2, Sft2d2, Rps3a, Rnase4, Cavin3, Plin3
